CPC014 A549 24H-a-275-10.0
Homo sapiens, Enrichr library LINCS L1000 Chem Pert

Set type: genes differentially expressed after treatment with a drug or compound
Resource: https://clue.io/

Up-regulated or higher (92):
LSM14A, EN1, PPFIBP2, COPZ2, VWA7, CD44, MGRN1, SLC29A1, ST8SIA3, ITCH, WSB1, CACNA1G, MPC2, ARHGEF10, MPIG6B, TNPO2, BNIP3L, SLC30A10, HNRNPA3, PTPRO, KAT8, PTPRK, RAD50, UTP14A, PLXDC1,
ZNF33B, SDHD, TRIM13, GUF1, TLX2, PCMT1, LILRB3, HTATSF1, TANC2, DTNB, REX1BD, EDEM1, NR0B2, PRNP, KCNMA1, LPCAT4, TLCD3A, KATNA1, CNMD, L1CAM, NPAS2, RNASEH2A, PRCP, CAT, TCF12,
CGA, CCL11, CST8, ZNF329, CTBP2, LOC220594, ID4, ALX1, CASP6, PRKCI, CEP72, MAPKBP1, INF2, PPIA, BABAM2, BEX4, ADA, IL22RA1, FGFR2, KCNN4, LAMP2, ARHGAP19, ARHGAP35, BTF3P11, GULP1,
CCL25, KDM4B, AQP1, TBC1D9B, DDX28, TAOK2, NR0B1, EIF2S2, SRCAP, HOMER2, MTMR7, PLSCR2, ATXN2L, TALDO1, MIIP, KIF18B, ALDH3A2

Down-regulated or lower (116):
DRD1, CDY1, PIGB, CBLB, GLOD4, BCLAF1, BBS4, BGN, CPNE6, GNG5, ERAP1, RAB27A, TRIB1, MYO1F, RBMX, CD86, C6orf62, CCDC81, BID, ALDH3A1, EID1, CRYBB1, ATP5PD, ZSCAN16, HEG1,
CADM4, H2BC5, FAM135A, STAT5B, C19orf53, BRCA2, BTC, ESS2, GUK1, CCHCR1, ZYX, CD63, ABHD2, CHD3, ATP6V1D, CGREF1, ACTN4, CHIC2, ARMH3, UFM1, CACNB1, DSP, ZNF148, CDC14B, HLTF,
DHDDS, CCDC25, FGA, SKIC2, RBM15B, HLF, EPS8, AP1M2, CASKIN2, HLA-DPA1, DNASE1L1, TGFBR2, BMP1, B3GALT1, DENR, DFFB, BLCAP, BECN1, ANK1, CACNA1I, PMM2, APOD, ARHGAP25, ADRA1A, ZZEF1,
TBC1D16, BTBD7, PMP22, APBB2, HNRNPH2, DCAF15, NRAS, ELK4, ADM, POP4, CAPZA2, DICER1, CLN3, EDNRB, HEBP1, NPBWR2, ADCK2, EPHA3, DUSP7, ATP8B2, CASP2, PIN1, CD81, ZSCAN12, DPF2,
IL1R1, AGL, MTCL1, LST1, AIMP2, CEP135, ADAM3A, B4GALT3, CRB1, JMJD7, SPX, CCL5, ABCF3, H2BC8, EHMT1, DHRS7B
